Macitentan_NCI-H1573
Homo sapiens, Harmonizome dataset Tahoe Therapeutics Tahoe 100M Perturbation Atlas

Macitentan perturbation in NCI-H1573 cell line (Tahoe Therapeutics)

Set type: drug perturbation
Association: gene-drug perturbation associations by differential expression of gene following drug perturbation
Measurement: gene expression by RNA-seq

Increased expression (100):
SLTM, CES1, FAM13A, ERO1A, MKI67, TBC1D22A, NGLY1, FTH1, LANCL2, PHLDA1, LAMC2, TXNRD1, PRRC2C, SPAG9, NAMPT, UBA6, LAMA4, OGA, TMEM165, SON, RBPJ, RUNX1, H1-0, SMAD3, LAMB3,
ARRDC3, KDM2A, ATP13A3, ZNF638, OSMR, CAMTA1, ETS1, GCLC, UBE2D3, MYH9, RICTOR, GRAMD1B, AGO2, ANO6, KMT2A, EP300, ZC3H11A, DDX5, NDE1, RNF145, BNIP3L, ZNF292, DDX17, TES, BRWD1,
NDUFV2, BRWD3, PTPN12, CSNK1E, YEATS2, YTHDC1, CDCP1, MT2A, HUWE1, RTN4, GIGYF2, MSN, HELZ, STAT1, USP9X, NCKAP1, NPC1, ITGA2, FAT1, SPRED1, ADAM9, CCNL1, TET2, MYO1B, RBM39,
KDM5B, PPFIA1, ZFC3H1, SUCO, RAB27B, SIPA1L1, IFNAR2, GNAI3, GPAT3, ATP11B, TMEM87A, CENPF, EGFR, TPM3, COQ10B, PPFIBP1, DDX6, RC3H1, PAPOLA, TNFAIP8, ZBTB1, RLIM, TSC22D2, ATXN7, RASA2

Decreased expression (100):
GAPDH, TMSB10, ACTG1, TPT1, ASPH, PTMA, PTPRM, S100A10, INTS6, RPL35A, EGR1, CST3, CEACAM6, RPS25, RPS24, FTL, ARIH1, PDE4D, HSPA5, RPL31, ZSWIM6, RPLP1, CD55, CAPZA2, EFNA5,
PKM, AREG, IFI6, CEACAM5, HSP90AA1, AKR1C1, RPL34, HLA-B, HSP90B1, HERC4, AGAP1, KRT7, RPL37A, CALM1, LRP1B, RPS29, IER3, LPP, PITPNC1, RPS27A, PDLIM5, CUX1, RPL11, FBXO11, AGR2,
RPL37, RPS23, PHLDB2, CCND1, HOMER1, S100P, SLC38A2, ATP1B1, SP100, RPS6, RPS8, ATP1B3, B2M, RPLP2, SLC38A1, YWHAB, FUS, MCL1, RPL19, ENO1, TMEM184B, ZMYND8, CATSPERB, IGFBP5, VCL,
SEC61G, S100A11, THSD4, MYO1D, AHNAK, FNDC3B, PRKCA, S100A9, RPS17, CAV1, KPNB1, SLC9A1, SERPINE2, RPS27, RPS14, NDRG1, STC1, RPL38, RPS13, SPIRE1, TRIM56, BAIAP2L1, KDM3B, RPL23, MYL12A
